CREBBP (DataSet_03_474)
Homo sapiens, KnockTF

Method: differential expression after knockdown or knockout of a transcription factor or cofactor; direction is not given

Most changed genes, in the source's order (500):
SERTAD4, RIMS2, DACT1, PRR5-ARHGAP8, HOXD10, SERP2, PPP1R1C, DMRT1, GPM6B, AKAP7, ENAH, DCHS2, CYP2C9, HOXB4, PI15, PRR5, IQCJ, ASZ1, PROK2, ITGBL1, NCAM1, PCDHB3, STAT4, HOXA7, GRIK4,
ECHDC2, PTPRD, TPBG, GRIK3, FLNC, ABI3BP, SCHIP1, SLC26A8, RIMS1, ESRP1, MAP2, ZNF697, STRA8, SCD5, ULK2, C2CD4D, MAP1B, TAS1R1, GPR85, FLT1, C16orf54, TWIST1, DYNC1I1, FAM50B, HOXD9,
CCNI2, C5orf47, SLC7A3, FMN1, RSPO3, CTTNBP2, DDX60, PHLDB2, GPC5, SLC7A8, TRAF3IP3, NYNRIN, PTGER3, DCST1, PDGFRB, TUB, BICC1, CTNNA3, CCND2, TAT, BEST2, SATB2, BACE2, PLEKHA7, SH3GL2,
C3AR1, NBPF6, SYPL2, CPO, ALS2CL, GPR171, WIPF3, CHST3, GPR162, THBS1, HBQ1, PIK3R5, OSBPL1A, EGFR, NHS, SV2B, FRAS1, CD109, PARVG, ITGA2, FHOD3, C1orf21, HOXB7, RNF150, CHRNB2,
P2RY1, PCDHB2, LPAR3, DNAJC5G, CHN1, ADCY5, WDR49, ITGA1, GAPT, MCTP1, PCDHB5, AOAH, GIMAP1, PLXNB3, DOCK5, PRUNE2, KRTAP5-2, OR4C6, LAG3, MGP, SPRY2, EPB42, PTX4, FERMT1, NCAN,
CADM4, PRAME, B3GALNT1, PLEKHA5, ACP5, PNPLA5, COBL, MEIS1, CR1, ABHD1, OR2B6, FGF20, SCUBE2, KCNK13, TBR1, TBC1D8, SLC22A17, DCLK2, NAV1, EPHB6, ARHGEF10L, BMP8A, RGS4, SUSD4, INHBB,
IGFBP2, SLC4A3, BCHE, PPIC, SPATS1, CALD1, PCYT1B, ENTPD8, CACNA1B, ANKK1, DDX25, SYNPO2L, CCNA1, ATP8B4, CLDN6, GPRC5B, SLX1B, SULT1A3, HYDIN, RSPO4, GUCY1A2, GBP1, HPGD, WWTR1, IL6,
CYP2C19, ARK2C, MTUS1, TMEM74, PADI2, C1QL1, CAMK2B, SYT13, COL23A1, PCDHB10, COL6A1, ITGB8, IL12RB2, F2R, LIX1, PCDHA10, SLC6A5, SLC16A9, PRF1, LRTM2, ANKFN1, CEACAM5, APOC1, GP1BB, APOBEC3G,
TPTE2, SLC26A7, PRR15L, FRMD5, GNG4, ANTXR1, EREG, DGKI, DAGLA, TNFSF13B, HOXC6, CTTNBP2NL, SFTPB, PKIA, GLDC, SYNGR1, CCDC80, MOXD1, BEX2, CPLX4, PCOLCE2, CCDC144A, GPR61, WNT2B, GPR161,
NR5A2, GJC2, TRIM67, OSR1, TRIM54, PDE11A, ARPP21, SCN5A, XIRP1, ASB14, ROPN1B, GRK7, HRG, LRRC15, HSD17B13, CAPN11, DLL1, ELFN1, TFPI2, SERPINE1, GIMAP6, GPR34, TEX15, HTRA4, NKX6-3,
RGS20, BHLHE22, PGM5, RNF183, NR5A1, ADAMTSL2, SHANK2, KLHL35, CCDC89, KCNJ1, MRC1, UNC5B, KLRC2, TAS2R31, TAC3, TNFSF11, RNASE4, CHGA, ASGR1, SOX15, RUNDC3A, TBX4, KIRREL2, MEIS3, HSD17B14,
CDC42EP1, FBLN1, HLA-DQB2, THPO, ELOVL7, SEZ6L2, MGMT, CMTM4, PON2, TCHH, NPC1L1, CAGE1, GCM1, MIOX, JUN, ATG9B, PMP22, FGGY, SLC1A3, SSTR3, PCDHB9, TNFRSF11A, ALPL, RHCE, TSPAN1,
PYHIN1, EDN1, NKAPL, KLHL13, MKX, GGT6, VMO1, HS3ST3A1, MYL9, KIF5C, IL7, LRP11, PLEKHA6, ITM2C, LIPH, RBPMS2, PERP, TCEA3, HPCA, FCER1G, LRP2, DCDC2, SH3BGRL2, ZYX, CNBD1,
AP3B2, DNAH3, FHL1, ITGB3, PRR15, TRIP6, LY6E, FOXD4L1, STEAP3, CORIN, UPK3B, CD163L1, S100A4, PREX1, SDK1, PGF, IL19, GPR15, CYP26A1, HLA-DRB5, DUSP16, GALC, LRRC17, ZBED2, CYTH4,
HLA-DQB1, TNNI1, AREG, MAP7, GAS7, TC2N, NPDC1, APOBEC3C, CLCNKA, RHD, HPCAL4, CDCP2, ARHGAP29, LCE5A, ANKRD45, F13B, ATP6V1G3, NFASC, SRD5A2, SLC3A1, C2orf78, IL18R1, RGPD3, BOLL, SPEG,
SAG, BOK, CHL1, HHLA2, IGSF11, COL6A6, EPHB1, PAQR9, CAMK2N2, NKX3-2, PTTG2, SLC4A4, HPGDS, TRAM1L1, IL7R, SPZ1, PCDHB7, FOXI1, CDHR2, SPATA31J1, RSPH9, RSPH10B, PGAM2, CYP3A43, MGAM,
SYP, FGD1, EDA, OR4F21, DKK4, PREX2, SLCO5A1, MMP16, ARC, SPATC1, SCRT1, WDR38, BRSK2, MRGPRX4, C11orf91, P2RX3, BTG4, LIPJ, MYOF, TDRD1, DPYSL4, VWF, TAS2R30, TAS2R43, HOXC5,
SRGAP1, GJA3, HEATR4, PLIN1, PLA2G10, ALOX15, SLC16A11, EFNB3, RNF222, TMEM220, GPR179, PYY, MYL4, CSHL1, MGAT5B, PTPRM, INSM1, SNX21, CASS4, SPMAP2, KISS1R, TJP3, FUT5, ELAVL3, ZNF681,
FXYD3, FBXO27, SYNGR4, SIGLEC10, SYT5, RFPL4A, SLC25A18, GAS2L1, LIF, GAL3ST1, CELF2, S100A11, SPIN3, GALNT11, PAK6, ICA1, DUSP6, BRSK1, AICDA, MCF2, EPHX1, ATP6V1C2, CTSO, SCN8A, LOXL3,
SPARC, SYT9, ARHGEF17, CSDC2, PIGR, ARHGEF11, GNAO1, C4B, SORBS3, THAP10, GNG11, PLCL1, THSD7A, FAM163B, SLC6A13, AGPAT4, TIMP1, ELMOD1, IGSF9B, FCER2, CLEC17A, FAM171B, DPY19L2, ASTL, TNFRSF8
